CPC016 A375 6H-trichostatin a-10.0
Homo sapiens, Enrichr library LINCS L1000 Chem Pert

Set type: genes differentially expressed after treatment with a drug or compound
Resource: https://clue.io/

Up-regulated or higher (137):
ACADL, ACAT2, ACLY, AKAP1, AKR1C2, ALAS1, AMPH, ANGEL2, APAF1, APBB2, APEH, APOC1, APOE, ARHGAP28, ARL4C, ASRGL1, ATAD2, ATXN2L, AURKA, BAP1, BATF, BCL7B, BHMT2, C10orf95, C11orf71,
C9orf40, CA12, CACNA1D, CALCRL, CASQ2, CCDC144A, CCDC59, CCNA1, CCNA2, CCND1, CD2BP2, CD8B, CDKN2A, CFH, CHCHD7, CHRDL1, CLEC16A, CMPK1, CNNM3, COL18A1, COPS7B, COPS8, COPZ2, CORO1A, CPNE3,
CPNE6, CREBL2, CRH, CRISP1, CTNNA1, CYP27A1, CYP2A6, DAG1, DDX52, DHRS12, DICER1, DMTN, DNAH3, DNAJB1, DNASE1L3, DR1, DSG2, DST, DUSP22, EDNRA, ELK1, ESRRA, FAS, FBXL12, FBXO42,
FGF8, FZD1, GADD45A, GHR, GINS3, GNAI2, GNAI3, GNAQ, GNB5, GOLGA1, GTF2H3, HERC6, HESX1, HFE, HSP90B1, HSPH1, IGHM, IRS1, ITGA10, ITGB3, KAZN, LAMA3, MAP3K4, MAPK9, MCOLN1,
MELK, MTERF3, NAXD, NOLC1, NPBWR2, NR0B1, NR0B2, NR2F6, NREP, NUDT21, PAGR1, PLS1, PLSCR3, PLXND1, PMP22, PMPCA, PNLIPRP2, POGLUT2, PRCP, PTK2B, RARB, RASA1, RETREG2, SLC25A14, ST3GAL6,
STAT3, TAF7L, TEDC2, TGFB2, TGOLN2, USP22, ZNF451, ZNF512B, ZNF586, ZNF593, ZNF91, ZSCAN32

Down-regulated or lower (65):
FGA, AASDHPPT, BAHCC1, ALX4, ACTR2, PRR15L, ERAP1, BCL10, EXOSC4, ARHGAP33, PTPN1, DMAC2L, HFE, ASGR1, CYP2A7P1, CALB2, GPHN, EHD2, DAXX, BTBD8, CLEC7A, TAF6, FAM149B1, H2AC8, JPT2,
SH3BP5, B3GALT1, TUBB6, HLA-DMA, TMCO1, CAPZA2, CAMSAP2, EIF5A, IL4R, GRAMD1B, CDHR1, MAPKAPK2, ADRB3, NUS1P3, PCM1, H3C8, RFX5, PPAN, HBB, ARHGAP28, ARID5B, LINC01565, FHL2, BHLHE40, AKR1C1,
CDK5RAP3, LPGAT1, GAS2, ALX3, P3H2, CRHR2, DDX3X, CPM, METRN, GNAT3, JMJD6, SESN1, CLDN7, RUVBL1, RECK
